Gene set: MIM-1
Species: Homo sapiens
Database: Enrichr library LINCS L1000 Chem Pert Consensus Sigs
Set type: genes differentially expressed after treatment with a drug or compound
Resource: https://maayanlab.cloud/sigcom-lincs/#/Download

Up-regulated or higher (249):
ABCC3, ABCG2, ACKR3, ACTA1, ACTC1, ADIRF, AIM2, AKR1B10, AKR1C1, AKR1C2, AKR1C3, APLNR, APOD, AQP3, ARMCX3, ASNS, ATF4, ATP1A2, ATP2B1, BAALC, BIN1, BMP7, CA4, CASP10, CBR3,
CD79A, CDH19, CDH2, CEACAM1, CEACAM5, CEACAM6, CEACAM7, CEMIP, CHGB, CHST15, CLCA4, CLDN10, CNR1, COX4I1, COX5A, CP, CRISPLD2, CRYAB, CSRP1, CSTA, CTNNA2, CX3CL1, CXCL12, CYBA, CYTL1,
DKK1, DMBT1, DMD, DNAJA3, DNAJB9, DOK5, DTNA, E2F2, ECI1, ECM1, EDN3, EDNRB, EEF1A2, EIF5A, EMP2, EMX2, ETNPPL, FABP7, FAM107A, FBXO11, FGF13, FKBP11, FOLR1, FOXG1, FXYD3,
GABRP, GAD1, GAP43, GINS2, GNAS, GNE, GPD1L, GPI, GPM6A, GPM6B, GPR17, GPRC5A, GRIA1, GRIA2, GSTK1, GTF3A, HERPUD1, HEY1, HEY2, HIGD1A, HILPDA, HK2, HMOX1, ID3, IFIT1,
IFRD2, IGFBP3, IGFBP5, IL17RB, INAVA, ISG20, KCNJ16, KCNK3, KCNN4, KLHL41, KRT13, KRT14, KRT17, KRT5, KRT6A, KRT7, L1CAM, LEF1, LGI1, LMO3, LRP4, LRRN3, LSM8, LYPD3, MAMLD1,
MET, MMP16, MSX1, MT1E, MT1F, MT1G, MT1H, MT1HL1, MT1M, MT1X, MT2A, MUC5B, MYBPC1, MYOT, NAMPT, NEBL, NEFH, NLGN1, NME4, NNMT, NPTX2, NPY1R, NRCAM, NSG2, NTRK2,
OAS1, OLIG2, OPHN1, OXA1L, PAPSS2, PAX5, PCSK1, PCSK1N, PDE8B, PENK, PHLDA1, PI3, PIGR, PIM2, PIP5K1B, PLCB1, PLIN2, PLP1, PLPP3, PMP2, PNOC, PODXL, POPDC3, POU2AF1, PPARG,
PPP1R3C, PQBP1, PRR4, PSAT1, PTGDS, PTGES, PTH2R, PTP4A1, PTPRG, PTPRZ1, PUF60, RBM34, RELB, RGS13, RNASET2, RNF128, RUBCNL, S100A7, S100B, S100P, SALL1, SCD, SCG3, SCG5, SCGB2A1,
SCGN, SCRG1, SDF2L1, SEMA5A, SFN, SH3BGR, SH3GL2, SLC1A1, SLC2A5, SLC47A1, SLN, SLPI, SNAP25, SNRNP25, SOX10, SOX11, SPINK5, SPRR1B, SSR4, STATH, STMN2, SV2B, SV2C, TAC1, TCL1A,
TCN1, TCTN2, TIMM17B, TIMP3, TIMP4, TMEM100, TNFSF10, TOR3A, TPD52L1, TRAF3IP2, TRAF4, TRAPPC3, TRIB2, TRIM29, TRIM9, TSC22D1, TSPAN13, TSPAN7, UCP2, VEGFA, VSNL1, WNT5A, YTHDF1, ZIC1

Down-regulated or lower (245):
ABCC4, ACOT9, ACSF2, ACTG2, ACTN1, ADA, ADD3, ADGRE1, ADO, AHNAK2, ALB, ANKRD10, ANXA3, ANXA4, AOC3, ARAP2, ATP10D, ATP11B, ATP6V1B2, AZU1, BBS1, BCAM, BEX4, BMP4, BSG,
BSPRY, BST2, C7, CAMKK2, CASP1, CAVIN1, CCDC92, CCL5, CD1E, CD300A, CD99, CDCA4, CFB, CGA, CHN2, CHST12, CILP, CITED2, CKS2, CLC, CLEC11A, CNN3, COL10A1, COL4A5, COL4A6,
CPD, CPVL, CST6, CTSV, CTSZ, CXCL10, CXCL11, CXCL9, DAPK1, DEFB1, DLG1, DNM1L, DNTT, DPYD, DPYSL3, DRAM1, DSE, DVL3, ECHDC2, EFNA5, EIF4G3, EMP3, EPHX2, EPS8L1, ERAP2,
ESRP1, ETS2, EXD2, EXPH5, F13A1, F2R, F2RL1, FAAH, FAM117A, FGFR3, FGL2, FILIP1L, FNBP1, FOSB, FSTL1, FYB1, GAB2, GALNT3, GATA3, GATA6, GCH1, GLG1, GNPTAB, GUCY1A1, GULP1,
HDAC5, HERC5, HOXB2, HOXC6, HP, HSD17B11, HSD17B6, HSPA2, IARS2, IFITM2, IGFBP2, IKZF1, IL7R, ITGA4, ITGB2, KIAA0930, KIDINS220, KLF6, KLK10, KLK11, KLK3, KMT5B, KRT18, KRT19, KRT23,
LAMP3, LCN2, LGALS2, LMNB2, LTA4H, LYST, MAGEA3, MAGEA6, MAP3K5, MAP7, MBP, MCTP1, MEIS2, MFHAS1, MICAL2, MMP12, MMP9, MNDA, MPO, MPP1, MTUS1, MYB, MYCL, MYCN, MYO1D,
MYO1F, MYO5A, MYO5C, MYO6, NAXD, NBPF10, NOX4, NPR3, NR3C1, NXF3, OAT, OVGP1, PAK1, PBX3, PCTP, PDGFRL, PDLIM7, PDP1, PDZK1IP1, PEG10, PHACTR2, PIEZO1, PILRB, PKD2, PLAC8,
PLEK, PLS3, PLXNC1, PNPLA6, PRG2, PRKAR2B, PTGER3, PTGER4, PTGIS, RAB25, RAB38, RAB3B, RALBP1, RBL2, RESF1, RNF11, RRS1, S100A8, SAP18, SELL, SERPINB9, SERPINE2, SFRP1, SFRP4, SFTPC,
SHTN1, SINHCAF, SLAMF7, SLC7A7, SLC9D1, SLIT2, SMS, SORL1, SPART, SPIN1, SPINK1, SPINK2, SPON2, SRC, ST6GALNAC5, STEAP1, STK3, STK39, SYNPO, TARDBP, TARP, TBC1D8, TCF21, TGFB1, THBS2,
TMC5, TMPRSS3, TNFSF4, TOX3, TRIM14, TRIM44, TSPAN5, TSPYL4, TSPYL5, TUBA1A, TUSC3, UBXN2B, USP48, VKORC1, VTCN1, WT1, XPO7, ZDHHC17, ZNF264, ZSCAN31
